Gene set: TCS PIM-1 1
Species: Homo sapiens
Database: Enrichr library Proteomics Drug Atlas 2023
Set type: proteins whose abundance changes after treatment with a compound
Resource: https://www.nature.com/articles/s41587-022-01539-0

Up-regulated or higher (147):
- MYO3A (myosin IIIA)
- MAST1 (microtubule associated serine/threonine kinase 1)
- SSNA1 (SS nuclear autoantigen 1)
- GRK5 (G protein-coupled receptor kinase 5)
- LRP6 (LDL receptor related protein 6)
- SLC7A6OS (solute carrier family 7 member 6 opposite strand)
- CDC14A (cell division cycle 14A)
- LPIN2 (lipin 2)
- WDR54 (WD repeat domain 54)
- NME3 (NME/NM23 nucleoside diphosphate kinase 3)
- EIF1AX (eukaryotic translation initiation factor 1A X-linked)
- ZCCHC10 (zinc finger CCHC-type containing 10)
- RAD52 (RAD52 DNA repair protein)
- ANKRD54 (ankyrin repeat domain 54)
- ADARB1 (adenosine deaminase RNA specific B1)
- PNN (pinin, desmosome associated protein)
- OBSL1 (obscurin like cytoskeletal adaptor 1)
- RAB36 (RAB36, member RAS oncogene family)
- ITGB2 (integrin subunit beta 2)
- TAF10 (TATA-box binding protein associated factor 10)
- CEP152 (centrosomal protein 152)
- GCH1 (GTP cyclohydrolase 1)
- ZNF652 (zinc finger protein 652)
- RAC2 (Rac family small GTPase 2)
- TMEM39A (transmembrane protein 39A)
- SAMTOR (S-adenosylmethionine sensor upstream of mTORC1)
- FAT3 (FAT atypical cadherin 3)
- FAM20C (FAM20C golgi associated secretory pathway kinase)
- TBC1D7 (TBC1 domain family member 7)
- RUSC1 (RUN and SH3 domain containing 1)
- TPGS2 (tubulin polyglutamylase complex subunit 2)
- RCHY1 (ring finger and CHY zinc finger domain containing 1)
- MARCHF6 (membrane associated ring-CH-type finger 6)
- EEF1A1 (eukaryotic translation elongation factor 1 alpha 1)
- MBOAT2 (membrane bound glycerophospholipid O-acyltransferase 2)
- PLEK (pleckstrin)
- ZNF696 (zinc finger protein 696)
- EID2 (EP300 interacting inhibitor of differentiation 2)
- LTBP1 (latent transforming growth factor beta binding protein 1)
- ACAP3 (ArfGAP with coiled-coil, ankyrin repeat and PH domains 3)
- CCDC28A (coiled-coil domain containing 28A)
- MCM10 (minichromosome maintenance 10 replication initiation factor)
- FCHSD2 (FCH and double SH3 domains 2)
- ZNF16 (zinc finger protein 16)
- SGSM1 (small G protein signaling modulator 1)
- RFLNB (refilin B)
- SPEG (striated muscle enriched protein kinase)
- SEMA4C (semaphorin 4C)
- SUPT4H1 (SPT4 homolog, DSIF elongation factor subunit)
- BCL2L12 (BCL2 like 12)
- UBE2L6 (ubiquitin conjugating enzyme E2 L6)
- DOLPP1 (dolichyldiphosphatase 1)
- TPST2 (tyrosylprotein sulfotransferase 2)
- EMC10 (ER membrane protein complex subunit 10)
- SERGEF (secretion regulating guanine nucleotide exchange factor)
- ARHGEF39 (Rho guanine nucleotide exchange factor 39)
- CDCA5 (cell division cycle associated 5)
- SYBU (syntabulin)
- NET1 (neuroepithelial cell transforming 1)
- ZCCHC24 (zinc finger CCHC-type containing 24)
- ODC1 (ornithine decarboxylase 1)
- TESK1 (testis associated actin remodelling kinase 1)
- SPPL2A (signal peptide peptidase like 2A)
- ZC3H12A (zinc finger CCCH-type containing 12A)
- ADCK5 (aarF domain containing kinase 5)
- GTF3A (general transcription factor IIIA)
- SF1 (splicing factor 1)
- PPP1R15B (protein phosphatase 1 regulatory subunit 15B)
- MCL1 (MCL1 apoptosis regulator, BCL2 family member)
- NABP2 (nucleic acid binding protein 2)
- AZI2 (5-azacytidine induced 2)
- ARHGAP42 (Rho GTPase activating protein 42)
- TTC27 (tetratricopeptide repeat domain 27)
- RASSF3 (Ras association domain family member 3)
- ADCY9 (adenylate cyclase 9)
- LMTK2 (lemur tail kinase 2)
- CDCA7 (cell division cycle associated 7)
- VEZT (vezatin, adherens junctions transmembrane protein)
- ZC3H12C (zinc finger CCCH-type containing 12C)
- WWC3 (WWC family member 3)
- SYTL3 (synaptotagmin like 3)
- ANKS6 (ankyrin repeat and sterile alpha motif domain containing 6)
- AKAP6 (A-kinase anchoring protein 6)
- HELB (DNA helicase B)
- GPR180 (G protein-coupled receptor 180)
- CCDC112 (coiled-coil domain containing 112)
- RBMS1 (RNA binding motif single stranded interacting protein 1)
- RIN3 (Ras and Rab interactor 3)
- LRRC8B (leucine rich repeat containing 8 VRAC subunit B)
- PCGF5 (polycomb group ring finger 5)
- CCT6B (chaperonin containing TCP1 subunit 6B)
- SLC25A46 (solute carrier family 25 member 46)
- TSC22D2 (TSC22 domain family member 2)
- SMAD2 (SMAD family member 2)
- SP1 (Sp1 transcription factor)
- RNF139 (ring finger protein 139)
- FAM117A (family with sequence similarity 117 member A)
- UBOX5 (U-box domain containing 5)
- DSCAML1 (DS cell adhesion molecule like 1)
- GON7 (GON7 subunit of KEOPS complex)
- APOE (apolipoprotein E)
- ZFHX4 (zinc finger homeobox 4)
- KDSR (3-ketodihydrosphingosine reductase)
- WASHC4 (WASH complex subunit 4)
- ZGRF1 (zinc finger GRF-type containing 1)
- ANGPTL4 (angiopoietin like 4)
- KIF26A (kinesin family member 26A)
- PIAS2 (protein inhibitor of activated STAT 2)
- MCEE (methylmalonyl-CoA epimerase)
- KDM3A (lysine demethylase 3A)
- ENTPD5 (ectonucleoside triphosphate diphosphohydrolase 5)
- KCNAB2 (potassium voltage-gated channel subfamily A regulatory beta subunit 2)
- SCAPER (S-phase cyclin A associated protein in the ER)
- CCDC32 (coiled-coil domain containing 32)
- MTFMT (mitochondrial methionyl-tRNA formyltransferase)
- BACH2 (BACH transcriptional regulator 2)
- TMPPE (transmembrane protein with metallophosphoesterase domain)
- IFT70A (intraflagellar transport 70A)
- PFKFB4 (6-phosphofructo-2-kinase/fructose-2,6-biphosphatase 4)
- NFE2L2 (NFE2 like bZIP transcription factor 2)
- DMWD (DM1 locus, WD repeat containing)
- KLF3 (KLF transcription factor 3)
- RNF13 (ring finger protein 13)
- PRR36 (proline rich 36)
- PIP4P2 (phosphatidylinositol-4,5-bisphosphate 4-phosphatase 2)
- COL1A1 (collagen type I alpha 1 chain)
- S100A5 (S100 calcium binding protein A5)
- CNTRL (centriolin)
- TRNP1 (TMF1 regulated nuclear protein 1)
- VIM (vimentin)
- ZNF205 (zinc finger protein 205)
- ZNF670 (zinc finger protein 670)
- QTMAN (queuosine-tRNA mannosyltransferase)
- ZNF766 (zinc finger protein 766)
- ASNSD1 (asparagine synthetase domain containing 1)
- ADCY10 (adenylate cyclase 10)
- JUN (Jun proto-oncogene, AP-1 transcription factor subunit)
- ZNF286A (zinc finger protein 286A)
- ZMYM5 (zinc finger MYM-type containing 5)
- ATG10 (autophagy related 10)
- SELENOM (selenoprotein M)
- ZSCAN29 (zinc finger and SCAN domain containing 29)
- MYBPC1 (myosin binding protein C1)
- SLC16A6 (solute carrier family 16 member 6)
- RNF138 (ring finger protein 138)
- ATG4D (autophagy related 4D cysteine peptidase)
- POP5 (POP5 ribonuclease P/MRP subunit)

Down-regulated or lower (145):
- SERINC3 (serine incorporator 3)
- NOS1AP (nitric oxide synthase 1 adaptor protein)
- ZNF711 (ZFX family zinc finger ZNF711)
- TMBIM6 (transmembrane BAX inhibitor motif containing 6)
- SLC26A6 (solute carrier family 26 member 6)
- TSPAN3 (tetraspanin 3)
- ENTPD2 (ectonucleoside triphosphate diphosphohydrolase 2)
- SLC23A2 (solute carrier family 23 member 2)
- ATP6V0C (ATPase H+ transporting V0 subunit c)
- MCF2L (MCF.2 cell line derived transforming sequence like)
- PLPP3 (phospholipid phosphatase 3)
- SDCBP (syndecan binding protein)
- LPIN1 (lipin 1)
- MOCOS (molybdenum cofactor sulfurase)
- MAN2A2 (mannosidase alpha class 2A member 2)
- ESAM (endothelial cell adhesion molecule)
- VAMP8 (vesicle associated membrane protein 8)
- AASDH (aminoadipate-semialdehyde dehydrogenase)
- OTC (ornithine transcarbamylase)
- BICRA (BRD4 interacting chromatin remodeling complex associated protein)
- NKD2 (NKD inhibitor of Wnt signaling pathway 2)
- ARSK (arylsulfatase family member K)
- LRP4 (LDL receptor related protein 4)
- EMILIN2 (elastin microfibril interfacer 2)
- ZNF791 (zinc finger protein 791)
- CLCN3 (Cl-/H+ antiporter 3)
- PLEKHG1 (pleckstrin homology and RhoGEF domain containing G1)
- KLHL15 (kelch like family member 15)
- NECTIN2 (nectin cell adhesion molecule 2)
- NDFIP1 (Nedd4 family interacting protein 1)
- CD46 (CD46 molecule)
- GPRC5A (G protein-coupled receptor class C group 5 member A)
- ZNF3 (zinc finger protein 3)
- TTYH3 (tweety family member 3)
- CD63 (CD63 molecule)
- NAT9 (N-acetyltransferase 9)
- PLEKHA7 (pleckstrin homology domain containing A7)
- WIPI1 (WD repeat domain, phosphoinositide interacting 1)
- SKIL (SKI like proto-oncogene)
- GNB5 (G protein subunit beta 5)
- KIAA0753 (KIAA0753)
- ADCY6 (adenylate cyclase 6)
- DNAH1 (dynein axonemal heavy chain 1)
- PIP5K1C (phosphatidylinositol-4-phosphate 5-kinase type 1 gamma)
- LARGE2 (LARGE xylosyl- and glucuronyltransferase 2)
- ATP8B1 (ATPase phospholipid transporting 8B1)
- SUCO (SUN domain containing ossification factor)
- ALDOB (aldolase, fructose-bisphosphate B)
- PLEKHA2 (pleckstrin homology domain containing A2)
- ABTB2 (ankyrin repeat and BTB domain containing 2)
- CASZ1 (castor zinc finger 1)
- SDF4 (stromal cell derived factor 4)
- IFITM3 (interferon induced transmembrane protein 3)
- FZD1 (frizzled class receptor 1)
- TMC4 (transmembrane channel like 4)
- MRPS18C (mitochondrial ribosomal protein S18C)
- MDK (midkine)
- AASS (aminoadipate-semialdehyde synthase)
- TSPAN6 (tetraspanin 6)
- IFI35 (interferon induced protein 35)
- SLC4A3 (solute carrier family 4 member 3)
- HMGB2 (high mobility group box 2)
- MBP (myelin basic protein)
- LAMP2 (lysosome associated membrane protein 2)
- ABHD3 (abhydrolase domain containing 3, phospholipase)
- DHRS3 (dehydrogenase/reductase 3)
- DMD (dystrophin)
- CAMTA1 (calmodulin binding transcription activator 1)
- MPV17L2 (MPV17 mitochondrial inner membrane protein like 2)
- SYPL1 (synaptophysin like 1)
- ALPP (alkaline phosphatase, placental)
- USP48 (ubiquitin specific peptidase 48)
- ZBTB48 (zinc finger and BTB domain containing 48)
- MT1F (metallothionein 1F)
- MYADM (myeloid associated differentiation marker)
- ABCA3 (ATP binding cassette subfamily A member 3)
- PLPP2 (phospholipid phosphatase 2)
- NDUFA11 (NADH:ubiquinone oxidoreductase subunit A11)
- ACVR1B (activin A receptor type 1B)
- RAB30 (RAB30, member RAS oncogene family)
- NUDT16 (nudix hydrolase 16)
- KCNAB2 (potassium voltage-gated channel subfamily A regulatory beta subunit 2)
- SELENOT (selenoprotein T)
- PPP2R5B (protein phosphatase 2 regulatory subunit B'beta)
- TNFRSF1A (TNF receptor superfamily member 1A)
- F2RL1 (F2R like trypsin receptor 1)
- SET (SET nuclear proto-oncogene)
- MLH3 (mutL homolog 3)
- TSPAN31 (tetraspanin 31)
- PTPRK (protein tyrosine phosphatase receptor type K)
- DENND3 (DENN domain containing 3)
- JAK3 (Janus kinase 3)
- MIGA1 (mitoguardin 1)
- LAPTM4A (lysosomal protein transmembrane 4 alpha)
- PLAUR (plasminogen activator, urokinase receptor)
- DMGDH (dimethylglycine dehydrogenase)
- B2M (beta-2-microglobulin)
- ABCC10 (ATP binding cassette subfamily C member 10)
- PDE8A (phosphodiesterase 8A)
- SHANK2 (SH3 and multiple ankyrin repeat domains 2)
- MPDZ (multiple PDZ domain crumbs cell polarity complex component)
- CELSR3 (cadherin EGF LAG seven-pass G-type receptor 3)
- ALDH8A1 (aldehyde dehydrogenase 8 family member A1)
- TVP23C (trans-golgi network vesicle protein 23 homolog C)
- CNTNAP1 (contactin associated protein 1)
- LSM5 (LSM5 homolog, U6 small nuclear RNA and mRNA degradation associated)
- SERINC1 (serine incorporator 1)
- WDR20 (WD repeat domain 20)
- SCMH1 (Scm polycomb group protein homolog 1)
- SEPTIN7 (septin 7)
- DCUN1D3 (defective in cullin neddylation 1 domain containing 3)
- SLC2A13 (solute carrier family 2 member 13)
- SLC3A2 (solute carrier family 3 member 2)
- PLD3 (phospholipase D family member 3)
- INO80D (INO80 complex subunit D)
- GPR108 (G protein-coupled receptor 108)
- BPTF (bromodomain PHD finger transcription factor)
- CYP24A1 (cytochrome P450 family 24 subfamily A member 1)
- PTPRD (protein tyrosine phosphatase receptor type D)
- ITM2B (integral membrane protein 2B)
- PDGFRL (platelet derived growth factor receptor like)
- ALDH1L1 (aldehyde dehydrogenase 1 family member L1)
- CR2 (complement C3d receptor 2)
- NIPA1 (NIPA magnesium transporter 1)
- INPP5J (inositol polyphosphate-5-phosphatase J)
- CCDC158 (coiled-coil domain containing 158)
- GPD1 (glycerol-3-phosphate dehydrogenase 1)
- METTL26 (methyltransferase like 26)
- BDH2 (3-hydroxybutyrate dehydrogenase 2)
- ERBB3 (erb-b2 receptor tyrosine kinase 3)
- SH3BP2 (SH3 domain binding protein 2)
- ARAP2 (ArfGAP with RhoGAP domain, ankyrin repeat and PH domain 2)
- RNF130 (ring finger protein 130)
- MIMS2 (mitochondrial inner membrane structural 2)
- PRMT2 (protein arginine methyltransferase 2)
- LIX1L (limb and CNS expressed 1 like)
- FSIP2 (fibrous sheath interacting protein 2)
- SLC38A7 (solute carrier family 38 member 7)
- ZBTB38 (zinc finger and BTB domain containing 38)
- MFSD6 (major facilitator superfamily domain containing 6)
- KLHL23 (kelch like family member 23)
- MPZL2 (myelin protein zero like 2)
- UBE2B (ubiquitin conjugating enzyme E2 B)
- DNAJC5 (DnaJ heat shock protein family (Hsp40) member C5)
- ABHD13 (abhydrolase domain containing 13)
